Gene set: BRD-K03449891_foretinib_MCF7_24_h_1.11_um
Species: Homo sapiens
Database: Harmonizome dataset LINCS L1000 CMAP Signatures of Differentially Expressed Genes for Small Molecules
Set type: small molecule perturbation
Association: gene-small molecule associations by differential expression of gene following small molecule perturbation
Measurement: gene expression by L1000 assay

Increased expression (28):
- 1060P11.3
- ACKR3 (atypical chemokine receptor 3)
- AGR2 (anterior gradient 2, protein disulphide isomerase family member)
- CD44 (CD44 molecule (IN blood group))
- CD9 (CD9 molecule)
- CDKN1A (cyclin dependent kinase inhibitor 1A)
- DDIT4 (DNA damage inducible transcript 4)
- EFR3A (EFR3 homolog A)
- FXYD2 (FXYD domain containing ion transport regulator 2)
- GPNMB (glycoprotein nmb)
- H2AC6 (H2A clustered histone 6)
- HES1 (hes family bHLH transcription factor 1)
- HMG20B (high mobility group 20B)
- IGFBP2 (insulin like growth factor binding protein 2)
- KCNJ15 (potassium inwardly rectifying channel subfamily J member 15)
- MX2 (MX dynamin like GTPase 2)
- NDRG1 (N-myc downstream regulated 1)
- NEFL (neurofilament light chain)
- OLFM4 (olfactomedin 4)
- PRAME (PRAME nuclear receptor transcriptional regulator)
- PRUNE2 (prune homolog 2 with BCH domain)
- RHOQ (ras homolog family member Q)
- S100A14 (S100 calcium binding protein A14)
- SCD (stearoyl-CoA desaturase)
- SEL1L3 (SEL1L family member 3)
- SLC67A1 (solute carrier family 67 member 1)
- TBX3 (T-box transcription factor 3)
- TFF3 (trefoil factor 3)

Decreased expression (11):
CA2, SLC1A3, ENO1, CCNE2, CD36, XK, LOX, ADH1B, SLC16A1, SLBP, ADRB2
